# SYK DRUGINHIBITION HUMAN GSE43510 SAMPLE 2021

Organism: Homo sapiens
Source: KEA3, kinase perturbations GEO library
Content: genes that change after a single kinase is perturbed (GEO study)

Genes (393):
MIR155HG, SMCR8, LRRC32, WDFY1, SEC62, TESK1, BACH2, DGKI, PHACTR1, FCRLA, GBP2, SH2D2A, QPCT, HLF, LRRK1, BEX4, TNFRSF13B, TNFAIP6, AIM2, TLE1, CD72, THBS2, TMC8, IFIT1, KLF11,
NEU1, ZNF423, TNFAIP8, STAT3, TOR4A, IL7, STOM, SAMD9, IL4I1, PGBD4, AKAP12, L3MBTL3, M6PR, CD36, ST6GAL1, IFI44, WDR91, SNX9, BCL2L11, PRF1, SPHK1, TBC1D7, CDK14, KMO, DOK3,
ITPRIP, ERCC6L2, EVI2A, STAT5A, MPEG1, CCR7, HCRTR2, C21orf91, TMEM185B, CCNG2, CXCL16, CREBRF, SETBP1, ZNF583, CPEB4, LTA, BIK, ABCG1, SORT1, PDGFD, KLHL24, BEND3, SHISA3, TBC1D27P, SLC2A13,
LINC02909, ZNF470, MGLL, SLA, MIDEAS, CNPY3, GLS, ISL2, RASGRP1, SLC12A8, FMOD, GNG2, RGS1, SPOCK3, SLC38A5, PYGO1, GPATCH11, EGR4, SLC38A2, LINC00518, MICAL1, RHOBTB2, NIPA2, IRF2BPL, DUSP2,
IFI44L, NRG4, LYSMD2, SRGN, PIK3AP1, IL2RB, SH2D3A, HLA-DQB1, PHKG1, TXK, INPP5F, RRAGD, RIMKLB, DHRS9, GPR137B, CD69, IER2, IFIT3, MCOLN3, MAML2, WARS1, TNFAIP3, PRDM1, CCND2, RAB11FIP1,
FCRL4, HLA-DMB, EGR2, NFKBIZ, ZFP36L1, BCL2A1, NFKBID, CAV1, PTPN6, BATF3, GRAMD1B, DGKH, UVRAG, PPP1R15A, GYPC, RALGPS2, TEC, BHLHE40, ATP7A, SLC39A10, MX1, CD83, GBP1, MNDA, PLEKHG4,
IFNGR1, TGFBR2, BCL2, FERMT2, MYO1E, ANKRD37, IDO2, IFIT5, SGPP2, GUSBP5, TLR1, SOX11, CFLAR, DCAF17, SUSD1, PAX9, HOMER1, KCNE5, EGR1, GCLC, VASH2, TBL1XR1, ZBTB21, PLEK, CD48,
ZNF217, ZPBP2, CACNA1D, DNAJC3, RAI14, NMRK2, TLCD3A, CD1A, TIAM1, ICAM1, HECTD2, CD53, ABCC4, IFI16, GRB2, DUSP5, JUN, TLR4, RHOQ, IL10, IGF2R, FUT8, GLA, WSB1, COL8A2,
WNT5B, PTGER4, TMEM138, SLC7A2, KLF2, IRAG2, ACP3, ACSL1, GFI1, SAMSN1, MS4A1, INPPL1, PTPN7, AICDA, KBTBD8, IRF7, RASGRP3, PLD6, LAX1, PIM3, DDN, TMCC3, NFKBIE, DYRK2, FGD6,
ZBTB32, SGPP1, TP53INP2, TNF, RILPL2, LIN28B, TMEM117, HERPUD1, ZNF37BP, LINC00515, EVI2B, UPP1, PRTG, XAF1, KIR3DL2, LAMP3, KCNN4, RGS13, TOX, ZNF239, GPR34, OASL, PTHLH, GAS2, ISG15,
SLC25A19, PDGFA, FOXC1, CTSC, STAMBPL1, GPR183, SLCO4A1, LAIR1, LSAMP, FCMR, HSD11B2, TAF4B, CMPK2, ID3, NUDT4, OAS2, SLCO5A1, ENDOD1, DHRS3, TASL, YPEL5, TGFBR3, TRIP6, SCN3A, JUNB,
PKIG, TRPM4, PMCHL2, FNDC3A, RPL7L1, GINM1, S1PR1, GAN, SLC9A7, SNX8, UBE2J1, MYC, JAZF1, ANGPTL6, HMCES, DUSP10, NEK6, IDO1, CD55, CIART, SLAMF7, HLA-DQA1, TLR10, TXNIP, TLE4,
LIMA1, HVCN1, CTTNBP2, CDV3, CD226, DCLK2, EPSTI1, TENT5C, ADM, FILIP1L, FCGR2B, LONRF3, ITPR1, NR4A3, TEX9, NFKBIA, HIVEP3, PTCH1, SYNGR3, MAP3K8, MAPKAPK2, STT3A, SIAH2, SLC38A1, C1orf220,
ZC3H12A, GVINP1, NR1D2, BACE2, ADAM28, AMIGO2, RMDN2, ZBTB38, TNFRSF17, ZNF608, TLK1, SPRY2, NRN1, SUPT16H, IRF8, HEG1, FCRLB, CTTN, TNFSF14, ZFP36, RGS2, YES1, BCAR3, SGK1, CHST7,
CLECL1, FABP3, HLA-DRB1, FAM241A, EDEM1, INHBE, PPP1R27, AGO2, NAMPT, KLF9, EGR3, GPR18, DENND2D, SYNGR2, LRRK2, TNFRSF21, ABCA17P, GEM, IL6R, EPOP, FJX1, CD1C, NFATC1, NFAT5, CCL4,
BSPRY, CD274, DRAM1, RHEX, PLEKHA7, RNF183, LITAF, MYADM, HHEX, PPP1R16B, LINC00158, CRY1, CD180, KIF9, DDX60, MAFF, TFEC, MTCL1
